Organism: Homo sapiens
Source: Enrichr library Drug Perturbations from GEO
Set type: genes differentially expressed after treatment with a drug or compound
Resource: http://www.ncbi.nlm.nih.gov/geo/

Up-regulated or higher (282):
CLDN17, SEMA6B, SEC14L2, PRPH2, ZDHHC21, LINC00702, ATF7IP2, FOXG1, MYO16, GABRG3, CXXC4, ANKRD18A, LOC153577, ZNF675, TCF4, RSPH9, CSGALNACT1, NXF3, FBLN7, XPA, GHRH, TMEM161B, ARFIP2, HES5, AP1M2,
LOC338620, EIF4E1B, PTPN9, SPMIP5, LINC00628, SAMD13, TRIM16L, SH2D7, ADORA2A, KCTD11, CAGE1, CGB8, DOK4, RGL3, GZF1, CCDC68, CDHR1, MIR646HG, BCO1, CTTNBP2, TAOK1, PCDH9-AS2, S1PR1, METTL27, ZNF292,
KLF15, GPHB5, BTBD16, KCNJ14, PCYOX1L, MED26, HOXC5, HEXD, TDRD6, FHOD3, LOC646471, TSPOAP1, IPCEF1, CD5, ACP7, SNAI1, TEKT2, SMIM15, KIRREL1, C2, UGT3A2, TMEM213, OR5AP2, ATP2C2, NEIL1,
SUPT7L, USP53, KHDC3L, PACRG-AS1, HSPB3, DCSTAMP, FFAR1, GNA14, ESCO2, FOXL2NB, SPATA4, TMEM52, SMURF2, OTX1, BARX2, VSIG10L, FKBP7, GNG3, MYH4, GAL3ST4, ODF4, CHST2, OR6K2, GJB7, NOX4,
ZNF718, SIX1, CPA2, CYLD, COL5A1, VOPP1, OR2B11, TRMT44, DDIT4L, RAB9BP1, DENND2A, LGALS13, OXER1, PXMP4, MYO5C, KLF3, FAM184A, NALF2, SGCA, OR2A5, EZH1, GKN2, CPSF7, RMDN1, STAC,
SPAG4, CCDC148, CCDC69, PPIB, GDPD4, RANBP2, SEPTIN12, ELF3, WASH7P, LOC284648, CUL5, HACE1, LGI2, SNX29, TMIGD1, GALNT14, ANKRD55, ZNF385A, PLCE1, TRPC4, GABRD, H1-1, CD200, ZNF649, MARK4,
RFLNA, OVCA2, LRRIQ4, ATP8A2, BFSP1, RBM44, MCHR2, CXCL10, PWP2, DNAJB4, ACVR1C, LINC00499, MRGPRX4, ZNF714, RGS9, FBXO40, BET1L, ZNF346, IFITM3, BCAS4, DLL1, LMNTD2, PJVK, GLIPR2, OR10D1P,
PAIP2B, DYNAP, PRR19, ITGA7, CDC73, TRABD2B, LIPJ, ALG12, ARHGAP36, LOC101927549, CCDC187, NRF1, CTRL, PCDHB19P, LOC101927616, TNNI3K, C6, SHISA2, H2BC14, KRABD2, USP27X, SPRR1B, TGFBI, SSMEM1, NCF1C,
CEMP1, SHH, CDHR4, TTLL9, SMR3B, RMP64, FAABTP, LHFPL3, BAZ2A, MZT2B, RCAN3, MYCBPAP, LRRC46, CD33, EPHX4, RNF168, MAGEB3, LCA5, REG4, LEMD1, SULT1A4, PTPRG, CLDN1, SCNN1B, ERV3-1,
YBX2, SLC34A1, MZT2A, KRTAP10-11, RHPN1, FNDC9, H3C2, TMEM125, ARL8A, SERPINA4, B3GALT1, ISL2, TRAM1L1, ZNF467, ANXA2P3, LOC101927762, PSKH1, HHIPL2, LRG1, ORAI2, SPACA3, HNRNPKP3, KIR2DS4, ZNF135, NTSR1,
SYT17, SMCHD1, SNPH, LOC102546298, CRYGN, GTPBP1, SLC60A2, NUMBL, STRN, NT5M, RIC1, H3C4, GLT6D1, DEFB125, MDFI, NODAL, TMEM120B, BRINP2, FOXP3, KIF24, EMSY, ITGB2, COL4A2, ARHGAP26, SLPI,
KMT2D, RHOB, CYP4F11, TRIM49C, TIMM13, CIMIP5, IL12RB2

Down-regulated or lower (318):
GPR137C, INHBE, MEP1B, NFYB, CLEC18C, PLPPR5, OPRPN, OLIG1, GPANK1, TXNL4B, CFAP161, S1PR5, EIF3J-DT, UBE2S, RPP14, GPA33, RGL4, HSPG2, ADTRP, MAGEB10, CNTN6, SPDYE6, POPDC1-AS1, LINC01023, DHH,
TRPM8, ITK, SERTAD4, ADAD2, DYNLT5, VCAN, KSR1, TNIP2, ZNF304, GPR160, FOXJ1, ZBTB11, CDC42EP2, GPR20, GPR176, SELPLG, HIC1, LIPH, SLC22A23, MAP3K12, PLEKHN1, ACTL10, CD7, BOC, CLPB,
RABEP2, TNFRSF9, TSTD2, EFNA5, ZNF551, TMEM53, HOXC13, IER3, BBOX1, PIK3R3, PIANP, SLC25A30, HRC, AKAP9, NELFA, GPR119, TRPM7, PPP1R36, PSMD6-AS2, COPG2, ERICH6B, CFHR2, CDR1-AS, GNMT, LOC100505920,
KIAA1217, B3GALT4, C16orf96, LINC01038, NACC1, MAPK11, P2RX6P, NDOR1, PLEKHG7, FOXD1, FMO4, CCDC71, KRTAP12-4, HGC6.3, BMPER, ZNF57, ST8SIA5, CDC14C, ZNF862, LARP1, ZNF575, REN, MOGAT1, DEFB1, PNMA2,
IQSEC3, H2AP, PPARGC1A, CABLES2, ZNF600, STAG3, HLA-B, PLAAT4, LRRC32, PCDHGA12, KCND1, PADI2, ADAT2, USH1G, HSD17B6, RCOR2, KRTAP19-1, ADAM18, PDPR, SMAD5-AS1, HTT-AS, CUL7, CCM2L, SCML2, ZFYVE27,
JDP2, LGI3, DGAT2, LIMS2, GP5, TLE3, GALNT8, UBE2U, VWA3B, PI3, CASQ2, URAD, RRP1, TMEM114, LOC100506929, KRTAP21-3, TDRKH, ZNF71, CUL3, ANGPTL6, CACNA1C-IT2, EPHB3, ACCSL, LINC01352, NUDT8,
VSIG4, RALYL, LOC100507521, ATP11AUN, DTX1, ATP2A3, ABCA11P, CFAP97D1, BATF3, SLC2A14, ZNF461, CYMP, MBL2, REG1CP, MRPS31P5, TMEM81, NFKBIL1, MMP3, C14orf180, TNMD, GATA4, OR5B12, SNORD43, CHRNB3, LOC100127955,
LTB4R, C1QL4, CDKN2B-AS1, ZNF48, BANK1, ZC3H6, CSGALNACT2, TNKS2-DT, PPP2R5B, IGF1R, SNHG3, COL1A1, CYB5R2, C6orf163, CXCL8, ASCL2, FAM209B, CACNA1D, ZSCAN5A, COXFA4L2, BCORL1, ADAMTS19, PPP5C, OTOP3, CAMKK1,
MAP9, CAVIN4, SRSF12, COL16A1, GSK3A, MTRES1, TLE6, C1QTNF5, SNORD100, ITGB8, OR3A1, ATP8B5P, SPEG, MXD1, GEMIN8P4, MCAM, HOXC-AS1, PSG9, GAGE7, KCNN4, RNF111, RAB20, CKMT2, SPACDR, SLAMF8,
CD163L1, OR4C45, NEXN, LOC101927196, RIGI, GAS5, LMX1A, CCKAR, LILRA4, CRISPLD2, DNTTIP2, USP19, EFNA1, SCGN, ADAMTS4, KIF5C, FAM124A, EDN1, SETBP1, KLHL6, MMP2, LNP1, RAB14, DYDC2, GLI2,
ASAH2B, SNORD38B, LPL, DUSP2, CDH3, LOC101929122, UGT1A10, BCL9L, NFRKB, SCUBE2, C1orf56, LOC390956, MT4, ESRP1, UBN2, ZNF563, ABCG8, TAS2R14, TXNIP, ZFP57, HLA-DPB2, NIPAL1, VSIG2, ZC3H13, SALL2,
F11R, ST6GALNAC5, RELN, CFAP263, LOC100130798, OSBPL10, LINC00921, TXK, DKFZp451B082, KCNK6, PDK2, CSRNP1, HSPA1L, TDRD5, HFM1, TAL2, KCNJ10, NEB, SPRR3, LDLRAD1, PRSS27, EBF1, NKX2-6, KCNH3, CRTAC1,
C4B, KRTAP21-2, CDH17, SUDS3, ZDHHC20, KRTAP5-1, LINC01165, PIH1D2, CDON, UST, BDKRB1, TCN1, ALG2, BTN3A3, MYO15A, CCN2, FAM117A, ULK2

Set: sorafenib DB00398 human GSE39192 sample 3055
Study: GSE39192
